# SOD2

Organism: Homo sapiens
Source: Harmonizome dataset CM4AI KOLF21J CRISPRi Gene Perturbation Atlas
Set type: gene perturbation
Association: gene-gene perturbation associations by differential expression of gene A following perturbation of gene B
Measurement: gene expression by RNA-seq

superoxide dismutase 2, mitochondrial. This gene is a member of the iron/manganese superoxide dismutase family. It encodes a mitochondrial protein that forms a homotetramer and binds one manganese ion per subunit. This protein binds to the superoxide byproducts of oxidative phosphorylation and converts them to hydrogen peroxide and diatomic oxygen. Mutations in this gene have been associated with idiopathic cardiomyopathy (IDC), premature aging, sporadic motor neuron disease, and cancer. Alternate transcriptional splice variants, encoding different isoforms, have been characterized. [provided by RefSeq, Jul 2008] (NCBI Entrez Gene Database, 6648)

Increased expression (285):
CFAP74, OLIG1, SULT1A2, SIGLEC9, XCL1, SSTR4, STAG3, C19orf67, TAL2, GIMAP4, GUCY2D, CACNG1, RPL3L, HSD3B7, UMOD, GFRA3, GRHL3, NR1H4, CARD14, FAM167B, HPCAL4, SCN2B, SPAM1, SLC16A11, PPBP,
CX3CL1, CD163, MGAM2, C1orf141, TNS4, TTLL8, GPAT2, SGCA, FGF4, RNASE9, SCIN, SNAI2, NOXRED1, EBI3, NR2F2, ANKRD30A, APOA1, ASCL5, SLC22A9, SERTM1, MPP4, TTLL2, MEIKIN, NEUROG3, MAGED4,
TMEM82, LGI1, SHE, BFSP2, ATOH1, SPHK1, GSTT2, CHRNB2, STOML3, LOC124903317, ALX4, MYH6, RHCE, RHCG, APOBEC3H, CYP2C8, TMPRSS4, TMPRSS3, ASB9, TSPAN1, IMPG1, ARMCX5-GPRASP2, GPR33, CAPN9, CLDN16,
CIMIP2C, LITAFD, SMIM42, LOC122526780, RHEX, GLYATL1B, TMEM270, GBA1, RTL9, LOC112694756, ZAR1, UNC93A, ZNF705D, HTR3E, F5, VSX2, TNFRSF18, OAS2, IL15RA, EFHB, OR2A5, DDX47, DDX43, ACR, HLF,
FOLR1, PLEKHG7, CCR6, PTP4A1, NR1I3, GATA3, SYT15, DLK2, VCX3B, RGS22, OVOL1, EXOC3L1, LSP1, GZMM, AWAT1, SCRT1, CACNA1S, CD6, EFEMP2, FOSB, GET4, ZSCAN4, GRIN1, GABRB1, SYN3,
CDC20B, SCNN1D, CST7, SCNN1B, EREG, GDPD3, ZMYND12, CDH17, B4GALNT1, TREH, PHOSPHO1, CABP5, GP1BB, LRRC43, SIGLEC15, ITGA8, AMN, KCNF1, KLK4, DDI2, MAB21L1, TEX12, TEKT5, VWA7, RUMY3,
GEM, C11orf16, UTS2R, SERPINB10, MAMDC4, EPHA5, AQP7, CPSF4L, SLC4A1, IL9R, DCLK3, BPIFB1, PRR23A, PRH2, MFSD6L, SHISA3, GPRC5D, INPP5E, CYP2J2, BPIFC, WFDC10A, CLEC18A, GSDMA, IFNK, TMEM86B,
VMO1, CD86, RIIAD1, TMPRSS15, BIN2, LRRN4, MST1, ACSM1, ART1, CTSO, BHMT, KCNA2, GPR179, NKPD1, ART4, CFB, ESPNL, NUTM2A, PSORS1C2, SEZ6L, DDX4, TMPRSS12, KCNG2, TRAM1L1, MAPK8IP2,
CAV3, TUBA8, ARGFX, CCNG1, FANCD2, GPR141, RAD51B, POLR2I, LCA5L, EIF5AL1, FUBP1, WSB1, ATG4C, PFKFB2, USP30, PDCD11, LPIN3, SYNDIG1L, PF4, TGFBR3L, GPRASP2, FGFR1, MAU2, RPP25L, NGEF,
AZIN2, PRSS53, FBF1, DMAC2, B2M, XYLT2, ZDHHC11B, PDE7A, SFN, MYBPC1, FBXO3, CRYBG1, PCNA, SEPTIN8, PANK2, TMEM87A, PIAS1, FRMPD4, SACK1B, SNW1, PSMD1, MAOA, PRKCA, ACSL1, DELE1,
FANCD2OS, FKBP8, LOC728743, ZNF518A, ALDH1L2, ADGRB1, ARHGEF37, H3C12, MIEN1, LRRTM4, RARS1, ETFA, SLC39A11, RPS19BP1, MED23, HSPA2, XG, ULK2, LSM11, MFSD2B, TFIP11, CYTH3, TMEM38A, TPM4, SETDB2,
MIF, TMEM80, ARHGAP6, KLHDC9, NTAQ1, PPCDC, DCAF6, RALGPS1, MMADHC, ATG2A

Decreased expression (156):
TIGD6, CIAO1, GHRHR, PRR19, IL17RB, PCDHB14, RBM11, JAG2, FCGBP, GPRC6A, EHBP1L1, TBKBP1, PHYHIPL, TSGA10IP, PLSCR2, ADAM33, HAPLN1, KRT222, NRROS, ZNF436, HSPB6, SLC8A3, UCP3, GABRA1, CCDC83,
RBP5, OSGIN1, BTLA, BRINP2, ABI3BP, RTN4RL1, PTGER3, PRM1, PIRT, GCSAM, LRRC8C-DT, ADGRD1, REM2, NCR1, PROC, TF, UNC5CL, GGTA1, IDI2, AOC2, PLA2G5, PLPP4, EMILIN1, PP2D1, KLK11,
SPACA9, TRPA1, C1QTNF1, FAM209A, ZHX3, SOX8, PCNX3, UMAD1, IFI27L1, RGL3, DDX60L, SPATA32, H2AZ1, CDC42EP2, PHKA1, NDUFAF6, ZNF169, USP24, CLEC11A, CAPZA2, RYR2, RAB22A, TGOLN2, RAB2A, ZNF302,
PAK3, SAXO4, PKNOX2, ZNF554, COL12A1, ELL, POLR2H, MRPL11, DUSP14, CUEDC1, MOGAT1, FBXL2, POLR2D, CHRM2, SCART1, GLIPR1, CD79B, DYNLL1, SLC1A2, HLA-DOB, PTGR3, CSMD3, H2AC4, HOMEZ, PON3,
MPI, WWC2, SNRNP70, DHFR2, RPRML, TNFRSF25, PI4KB, BAIAP2L2, CD200R1L, UBE2D4, PAICS, RSL1D1, GPC2, PCTP, CPSF6, NEK5, APOM, GGCX, EFNB2, DBP, RNF215, ELAVL3, ANGPTL4, P4HB, CISD1,
NEIL3, NBPF12, FBXO36, CCND2, KAT2A, ZFP90, GPS2, NOB1, CA13, PCID2, BANK1, COLQ, RANBP1, ZNF496, FLYWCH1, CNN3, FHIT, PRRG2, BSPRY, PRDX1, TYMS, PTGES3L, USP14, CXorf38, GOLGA2,
DUS3L, TCTN1, NUCLEOLIN, AIMP1, STEEP1, ITM2A
